Organism: Homo sapiens
Source: Enrichr library LINCS L1000 Chem Pert
Set type: genes differentially expressed after treatment with a drug or compound
Resource: https://clue.io/

Up-regulated or higher (42):
- ARMCX2 (armadillo repeat containing X-linked 2)
- COMP (cartilage oligomeric matrix protein)
- GFAP (glial fibrillary acidic protein)
- COL16A1 (collagen type XVI alpha 1 chain)
- BPTF (bromodomain PHD finger transcription factor)
- RTN4 (reticulon 4)
- CIT (citron rho-interacting serine/threonine kinase)
- SPRR3 (small proline rich protein 3)
- XIST (X inactive specific transcript)
- CKB (creatine kinase B)
- PLPP3 (phospholipid phosphatase 3)
- SLC7A11 (solute carrier family 7 member 11)
- ACD (ACD shelterin complex subunit and telomerase recruitment factor)
- PTN (pleiotrophin)
- GPSM2 (G protein signaling modulator 2)
- FOXG1 (forkhead box G1)
- PLLP (plasmolipin)
- IL1R1 (interleukin 1 receptor type 1)
- SMAD3 (SMAD family member 3)
- KLK10 (kallikrein related peptidase 10)
- C1RL (complement C1r subcomponent like)
- SCRG1 (stimulator of chondrogenesis 1)
- KRT23 (keratin 23)
- ID3 (inhibitor of DNA binding 3)
- SULF1 (sulfatase 1)
- FBN2 (fibrillin 2)
- RGCC (regulator of cell cycle)
- BCAS1 (brain enriched myelin associated protein 1)
- GRB10 (growth factor receptor bound protein 10)
- TRPS1 (transcriptional repressor GATA binding 1)
- DFFA (DNA fragmentation factor subunit alpha)
- ADD3 (adducin 3)
- SORL1 (sortilin related receptor 1)
- THBS4 (thrombospondin 4)
- USP6NL (USP6 N-terminal like)
- SLC5A3 (solute carrier family 5 member 3)
- SPINK1 (serine peptidase inhibitor Kazal type 1)
- IGFBP6 (insulin like growth factor binding protein 6)
- ANKRD36B (ankyrin repeat domain 36B)
- SIRT3 (sirtuin 3)
- FERMT1 (FERM domain containing kindlin 1)
- PENK (proenkephalin)

Down-regulated or lower (31):
RRAGD, GATA3, CCL19, FABP4, CPS1, RPS4Y1, NPY1R, PMP22, ADH1B, CXCL12, MCAM, GNG11, AKAP12, DDX3Y, CYB5A, TRDV3, TGM2, TRD, HBB, DMBT1, EEF1A2, FXYD3, SLC16A3, RAD51C, PRAME,
PTPRM, SERPINA3, QDPR, NDUFB2, THSD7A, STOM

Gene list: LJP008 HA1E 24H-ischemin-0.37
